Set: OR5B21
Species: Homo sapiens
Database: Harmonizome dataset LINCS L1000 CMAP CRISPR Knockout Consensus Signatures
Description: olfactory receptor family 5 subfamily B member 21 (NCBI Entrez Gene Database, 219968)
Link: https://ncbi.nlm.nih.gov/gene/219968
Set type: gene perturbation
Association: gene-gene associations by differential expression of gene A following perturbation of gene B
Measurement: gene expression by L1000 assay

Increased expression (250):
S100P TFRC MBOAT7 RTN2 KRT7 SDC4 SERPINA1 ZBTB35 WFDC1 IGF2BP3 PCNA SLC1A1 AZU1 JCHAIN ZMAT3 CDKN1A RNASE2 MPO NVL TCL1A IRS2 TSC22D1 ALDH5A1 HSPH1 ROBO1
EIF2S3 GPRC5A MS4A3 LYZ PEG10 DSP PRSS21 PRAME CNPY3 AQP3 WEE1 COL4A5 DHRS2 CAMK2N1 SWAP70 L1CAM BAMBI HSPB8 ELANE IL6 SPOCK1 KRT23 ARNT2 TOB1 HMGA1
LRP4 CPS1 ERAP2 CEMIP COL7A1 ADM MS4A1 POLDIP2 NEBL EIF5 HK2 WNT5A RELB KRT8 VEGFA MNDA QSOX1 LITAF SEMA5A WIF1 GRB7 PPFIBP2 P3H2 KRT13 SEZ6L2
DNAJC6 AKAP12 GPX2 CHMP4A FZD5 ERBIN GALC TBX3 DLK1 BASP1 CXADR STAT1 MTCL1 DMTF1 BDNF TM9SF3 TRIM16 BCAS1 SCGB2A2 STXBP2 RNF128 SHTN1 GNG11 EEF1A2 GUCY2C
SH3YL1 DNAJC12 PAX5 SPIB SERPINI1 SRGN CST1 RUBCNL MTA1 IFI27 FOSB MFSD1 DDAH1 TSLIG3A FOSL2 PRG2 ABHD4 OPN3 SLC14A1 YTHDF1 AMIGO2 LYPD3 SCAND1 PRR4 OFD1
LYST F3 CXCL13 SIK1 NPIPB3 PTPRK PHLDA2 PPP1R15A CYP24A1 NEFH MME SLC2A5 SERPINB1 CST4 DDX17 NELL2 ATF4 SLC2A3 ITGAV TENT5A DDX3X APOBEC3B ZNF160 PAPPA PDE8B
MYBL1 MAGEA1 RBM39 LCP1 RNASE3 CCP110 EZR LOXL2 CRIP1 H2AC6 PFKP FTH1 MYOF TPD52 ORC1 HMOX1 GDI2 DKK4 HOXB7 RB1 PPDPF MAPRE1 CROT SLC22A3 SGK1
HSPA8 TCF7 ABCG2 COG7 MLPH AKAP9 PLK2 PLCB4 ELF1 TOMM20 PRTN3 PDLIM1 GTF2H2B CD55 LGALS3BP CREG1 P4HA2 PKD1P1 EIF3L NEDD9 MEIS2 RHOB SATB2 HHEX GADD45A
CHP1 CDH2 KRT81 MAGEA3 ZNF281 XIC VCAM1 AHCY EHD3 EPB41L1 GDF15 VLDLR PLOD2 CTSA ATP9A ZNF721 PTGES3 CXCL8 SLC16A4 TUFT1 ISG20 ARID4B EIF6 RSRP1 SMYD2
MAFF RND1 ITPRID2 NT5C2 GAD1 PITX1 ATP1B3 RAB5IF CD79B JUP QPCT UXT ST13 PIP5K1B CAMSAP2 DNAJA1 CHGB ANKRD28 TBX2 VAMP8 ABCC1 HOMER2 CXCL2 SLC7A5 ZNF580

Decreased expression (248):
RNASE1, CASP10, ASPN, MFAP5, MGP, SFRP4, CILP, FABP4, COMP, PRDX2, RPS4Y1, CLEC2B, IFITM2, CP, OLFML2B, SPON1, GLUL, MT1E, ACAD8, TIMP3, VTCN1, ANPEP, ALDH1A2, TMSB15A, TAGLN,
MYH11, G0S2, CASP1, PDP1, GAS6, GUCY1A1, LYPLA1, TSPYL5, SPRY1, HOPX, CTSK, AREG, PTGIS, THYN1, GIMAP6, IL13RA2, HMGB3, LAPTM4B, KLF5, IFITM1, PLAAT4, ADH1B, DAPK1, IFITM3, CELF2,
GAS1, ELN, RPA3, PDGFRL, PLAU, FSTL1, DPYSL3, PLA2G2A, NUSAP1, SC5D, ALDH1A3, ZNF22, NELL1, ASRGL1, TMEM126B, IGFBP2, SFRP1, THBS4, RDX, FGFBP1, VSIG4, ISLR, CCND2, LSM5, SERPINF1,
MS4A4A, ADIPOQ, ABHD6, MED28, DDR2, COL6A2, CCN2, CFI, MMP2, CDC20, TLCD3A, WFDC2, GCG, SLIT2, ZW10, MXRA7, BEX4, KLK5, SPIN1, MDFIC, MRPL16, ELK3, ATP5MG, CD93, CD300A,
CD320, TFAM, STEAP1, PLIN1, CD209, LAMP3, VPS72, LYVE1, PLAAT3, CASP4, FXYD5, ARL2BP, MXRA5, TIMM8B, BGN, C1R, NAT1, DDHD2, IQGAP2, SRPRA, MTUS1, CDKN1B, IRAK1, SPINK2, LRPAP1,
SLC46A3, TMEM204, CHRDL1, HMGB1, SELENOP, KIF20A, ID1, GNAO1, MFAP2, SPON2, REXO2, PIMREG, RAB38, LAPTM5, CAMKK2, A2M, PSRC1, CD84, CIT, HCP5, PRKAR2B, GIMAP4, MERTK, LMNB2, REG3A,
ACP5, COL10A1, AK1, RNF144A, RPS6KA2, RNF130, CD163, ACAT1, NDUFV2, LRRC15, SPARC, SRPX, THAP12, PDLIM3, POLR2L, ANGPTL2, AURKB, FN1, BNIP3, CEL, MEF2C, NFATC1, ARHGDIB, GOLM1, COL11A1,
CPB1, ADGRF5, ST6GAL1, TMEM70, KRAS, FEZ1, C3, SIRT3, DPM3, ZSCAN18, SLPI, IGF1, NFKBIE, PDE2A, SDHD, ADD1, CLDN5, LST1, BAD, PLN, ERG, GPSM2, CCL18, GLB1L2, AP2A2,
IDO1, CES1, ING3, ISYNA1, PRELP, TMEM109, BSPRY, NSD2, GALNT6, CAVIN1, DLAT, ITGBL1, F13A1, NRN1, GIMAP5, XPO7, TBC1D16, DHCR7, ITGA6, CISH, AQP1, RBPJ, NDUFAF3, CLCA1, CIAPIN1,
CAMK1, CDK5R1, CD99, PLPP3, MED17, BIN1, MFHAS1, HYOU1, MRPL19, PLXNC1, ARID4A, NINJ2, DLGAP5, MCUB, FMOD, CALCA, HS3ST2, ACTA2, ITGB2, TWF2, RBM7, ECI2, NCAPD3
